# Markers Of Principal Sensory Nucleus Of Trigeminal Nerve In Pontine Tegmentum PMID22996553

Organism: Mus musculus
Source: Enrichr library HDSigDB Mouse 2021
Set type: gene signatures collected for Huntington's disease research
Resource: https://www.hdinhd.org/

Genes (63):
- Slc17a6 (solute carrier family 17 (sodium-dependent inorganic phosphate cotransporter), member 6)
- Cnga3 (cyclic nucleotide gated channel alpha 3)
- Cracr2a (calcium release activated channel regulator 2A)
- Arpp21 (cyclic AMP-regulated phosphoprotein, 21)
- Bcl11a (BCL11 transcription factor A)
- Ebf3 (early B cell factor 3)
- Nrn1 (neuritin 1)
- Tfcp2l1 (transcription factor CP2-like 1)
- Mdga1 (MAM domain containing glycosylphosphatidylinositol anchor 1)
- Homer1 (homer scaffolding protein 1)
- Stac2 (SH3 and cysteine rich domain 2)
- Col4a4 (collagen, type IV, alpha 4)
- Aldh1a3 (aldehyde dehydrogenase family 1, subfamily A3)
- Tcirg1 (T cell, immune regulator 1, ATPase, H+ transporting, lysosomal V0 protein A3)
- Tlx3 (T cell leukemia, homeobox 3)
- Trpc5 (transient receptor potential cation channel, subfamily C, member 5)
- Ntng1 (netrin G1)
- Dus1l (dihydrouridine synthase 1 like)
- Prkg2 (protein kinase, cGMP-dependent, type II)
- Dact2 (dishevelled-binding antagonist of beta-catenin 2)
- Sp6 (trans-acting transcription factor 6)
- Ddx60 (DExD/H box helicase 60)
- Isg15 (ISG15 ubiquitin-like modifier)
- Pvalb (parvalbumin)
- Dnai3 (dynein axonemal intermediate chain 3)
- Krt17 (keratin 17)
- Cbln1 (cerebellin 1 precursor protein)
- Dclk3 (doublecortin-like kinase 3)
- Parp9 (poly (ADP-ribose) polymerase family, member 9)
- Neurod1 (neurogenic differentiation 1)
- Ifi44 (interferon-induced protein 44)
- Lhx2 (LIM homeobox protein 2)
- Ankrd34b (ankyrin repeat domain 34B)
- Sfrp1 (secreted frizzled-related protein 1)
- Ifit3 (interferon-induced protein with tetratricopeptide repeats 3)
- Defb1 (defensin beta 1)
- Spns3 (SPNS lysolipid transporter 3, sphingosine-1-phosphate (putative))
- Dao (D-amino acid oxidase)
- Dennd2d (DENN domain containing 2D)
- Defa31 (defensin, alpha, 31)
- Mei1 (meiotic double-stranded break formation protein 1)
- Ifi44l (interferon-induced protein 44 like)
- Lrcol1 (leucine rich colipase-like 1)
- Kcnab3 (potassium voltage-gated channel, shaker-related subfamily, beta member 3)
- Slc6a7 (solute carrier family 6 (neurotransmitter transporter, L-proline), member 7)
- F2rl2 (coagulation factor II thrombin receptor like 2)
- Stat1 (signal transducer and activator of transcription 1)
- Bcl11b (B cell leukemia/lymphoma 11B)
- Lgr6 (leucine-rich repeat-containing G protein-coupled receptor 6)
- Xaf1 (XIAP associated factor 1)
- Fer1l4 (fer-1 like family member 4)
- Arsj (arylsulfatase J)
- Sipa1l2 (signal-induced proliferation-associated 1 like 2)
- Ebf1 (early B cell factor 1)
- Ptafr (platelet-activating factor receptor)
- Hapln1 (hyaluronan and proteoglycan link protein 1)
- Myoz3 (myozenin 3)
- Dok7 (docking protein 7)
- Slc47a1 (solute carrier family 47, member 1)
- Cdh3 (cadherin 3)
- Plagl1 (pleiomorphic adenoma gene-like 1)
- Col4a3 (collagen, type IV, alpha 3)
- Esm1 (endothelial cell-specific molecule 1)

Study: PMID:22996553
